Set: LJP005 A549 24H-radicicol-10
Species: Homo sapiens
Database: Enrichr library LINCS L1000 Chem Pert
Set type: genes differentially expressed after treatment with a drug or compound
Resource: https://clue.io/

Up-regulated or higher (106):
ABAT, ABL1, ADAMTS5, AHNAK, AKAP8L, AKR1C1, AKR1C2, ALDOC, ANGPT1, ATP6V1G1, AZGP1, BTN3A2, C21orf91, CASP10, CES1, CGA, CLEC3B, COBL, CRABP1, CRISPLD2, CRYAB, CXCR4, CYP51A1, DACH1, DSP,
DUSP14, EFNB2, EGFL6, EPCAM, FABP4, FAS, FOXO4, FZD7, G0S2, GADD45B, GATA3, GDPD5, GPX3, GSTT1, HEPH, HMGCR, HMOX1, HOXA5, HSPA4L, HSPA8, HSPB8, HSPD1, IDH1, IDI1, IRX5,
KAT6B, KDM3A, KLHDC10, KLHL24, KLK5, KRT14, KRT15, MAF, MAN2A1, MAPKAPK2, MSMB, MSMO1, NEU1, NFIL3, NOTCH2, P4HA2, PBXIP1, PDZK1, PERP, PIAS1, PIK3C2B, PIK3R3, POU2AF1, PRKD2, QPRT,
RAB9A, RABEP2, RAPGEF2, RBPJ, RRBP1, RYBP, S100A10, SECISBP2L, SEMA6A, SFN, SFTPC, SIDT2, SLC11A2, SPTAN1, SRPX, ST6GALNAC2, STK26, TARP, TBC1D4, TBX3, TENT5C, TFF1, TIMP3, TNNC1, TPD52,
TRIM38, TUFT1, TXNIP, USP47, ZC3H11A, ZNF91

Down-regulated or lower (142):
ABCC3, AKAP12, ALOX5, AMIGO2, ARHGDIA, ASRGL1, AURKB, BHLHE40, BIRC5, BMERB1, BRCA1, C3, CA12, CCDC85B, CCK, CCL2, CCNA2, CCNF, CDC45, CDCA4, CDK2, CDT1, CENPU, CHI3L1, CHMP4A,
CKLF, CLEC5A, COL1A2, CP, CRIP1, CST6, CSTA, CXCL10, CXCL14, CXCL5, CYB5A, DAD1, DCK, DHFR, DHRS3, DKK1, DNAJC22, DSCC1, DUSP6, DUT, EDN1, EPHB2, EREG, ETV1, FABP5,
FGB, FOXM1, GAP43, GGCT, GINS2, GJA1, GPX2, GRIA2, GTF3A, H1-0, H4C3, HADH, HPGD, ID1, ID3, IER3, IGFBP7, IGL, IMPDH2, KCNJ15, KHDRBS3, LOC100505650, MCM10, MCM3, MCM4,
MCM5, MMD, MTHFD1, MYBL2, NEFL, NLRP2, NPRL2, NREP, NRGN, NT5E, NTS, OIP5, PCSK1, PDE4B, PDLIM5, PFKFB3, PLAT, PLN, PLPP2, PNMA2, POLD4, POLE2, PRIM1, PTGS2, PTPN12,
PXMP2, RAB15, RBM3, RFC3, RGS4, RPA3, RRM2, RTN1, RXYLT1, SERPINA1, SERPINB9, SERPINF1, SLC4A4, SNAP25, SPRY2, ST3GAL5, STAT1, STMN1, SULF1, SUV39H1, SYBU, SYT1, TCEA2, TESC, TFDP1,
TFPI2, TGFBI, THBS1, TK1, TLCD3A, TNFSF10, TPM1, TPSAB1, UBR7, UCHL1, VSNL1, WASF1, WSB2, YWHAE, YWHAH, ZDHHC4, ZWINT
